# Sulfathiazole-2629 mg/kg in Water-Rat-Liver-1d

Organism: Rattus norvegicus
Source: Enrichr library DrugMatrix
Set type: genes differentially expressed in rat or human cells and tissues after a compound
Resource: https://ntp.niehs.nih.gov/drugmatrix/

Up-regulated or higher (318):
Abcb6, Acaa1b, Acaa2, Acox1, Acsm2, Acta2, Acy1, Adh1c, Adi1, Adora3, Ak2, Ak3, Akr1a1, Akr1c14, Akr1d1, Akr7a3, Akt2, Alas1, Amacr, Aox1, Apoa1, Apoa2, Apoe, Arf4, As3mt,
Tat, Atosa, Atp5f1a, Atp5f1c, Atp5f1d, Atp5mc1, Atp5mc2, Atp5mf, Atp5pb, Azgp1, Banf1, Bcap31, Bola3, Btf3, C1qbp, Cacybp, Calm3, Canx, Cavin3, Cbs, Cd63, Cd74, Cdk1, Cebpa, Cept1,
Cert1, Ces1c, Ces1e, Cfl1, Chchd3, Chpt1, Clta, Cmbl, Comt, Comtd1, Cox5a, Cox7a2l, Cpt2, Creg1, Crot, Csad, Cth, Ctsc, Ctsd, Cuta, Cyb5a, Cycs, Cyp2c6, Cyp2e1, Cyp3a23-3a1,
Cyp51, Cyp8b1, Dazap1, Decr1, Dnajc9, Dohh, Dstn, Ebp, Ebpl, Eci3, Ehhadh, Emc3, Ephx1, Ephx2, Etfb, Faap24, Fabp1, Fah, Fam111a, Fam162a, Fbxw5, Fgf9, Fkbp1a, Fth1, G6pc1,
Gamt, Gch1, Gck, Gclc, Gclm, Gjb1, Glod5, Glyatl2, Got2, Grpel1, Gsr, Gsta2, Gstm1, Gsta3, Gstt3, Gtf2h5, Hadhb, Hibadh, Hikeshi, Hmga2, Hmgb2, Hmgcr, Hmgn1, Hmox1, Hpn, Hprt1,
Hrg, Hsd17b10, Hsd17b12, Hsd17b6, Hspa8, Hspb8, Hspe1, Hypk, Inhbe, Insig2, Kdelr1, Kifc1, Lcat, Ldhal1, Lgals8, LOC120102456, LOC685548, Lrpprc, Masp2, Mbl1, Mcrip2, Mdh2, Me1, Mgmt, Mgst1,
Mif, Mlycd, Mmp2, Mpst, Mrfap1, Mrpl17, Mrpl30, Mrps18b, Mrps23, Mrps27, Mrps30, Mrps35, Msrb1, Mtarc1, Myh9, Ndufa3, Ndufb10, Ndufs2, Ndufs6, Ninj1, Nlgn2, Nme1, Nme2, Nop10, Npepl1,
Npm1, Nptxr, Nqo1, Nr1i2, Nudt4, Orm1, Osgin1, Oxa1l, P4hb, Paics, Pbld1, Pcbp1, Pck1, Pdcd2, Pebp1, Pecr, Pgk1, Pgm1, Pgrmc1, Pgrmc2, Plg, Pls3, Pnpla2, Pnrc1, Pold4,
Polg2, Popdc2, Ppcs, Ppif, Ppp4r3a, Prdx1, Prim1, Prkar1a, Proc, Prph, Psma1, Psma2, Psma4, Psma6, Psmb2, Psmb4, Psmc1, Psmc5, Psmd2, Psmd3, Psme1, Psme2, Ptcd3, Ptgr1, Pxmp2,
Rab11b, Rab3ip, Rab5if, Rack1, Rad23b, Ran, Rbbp7, Rbm8a, Rdh16, Reep6, Retsat, RGD1563521, RGD1564906, Rnasek, Rnf5, Rpl10, Rpl10a, Rpl12, Rpl23, Rpl29, Rpl32, Rpl35a, Rpl39, Rpl6, Rps10,
Rps11, Rps15, Rps20, Rps3a, Rps5, Rps7-ps20, Rps8, Rpsa, Rrm1, Scarb1, Sccpdh, Sdf4, Sdhd, Selenbp1, Sephs2, Sigmar1, Slc22a1, Slc25a20, Slc25a3, Slc27a2, Slc3a2, Slc48a1, Slpi, Snrpb, Snrpel1,
Snx3, Sod1, Sod2, Spc24, Srm, Srsf11, Stard10, Stmn1, Stmp1, Suclg1, Sult1a1, Sult1e1, Sult2a1, Tacr1, Tardbp, Tfrc, Timm13, Timm23, Timm8a1, Tm4sf4, Tmed2, Tmed9, Tmem14c, Tmem150a, Tmem205,
Tmem97, Tpt1, Tsku, Tuba1b, Tubb4b, Txn1, Ugdh, Ugp2, UGT1A6, Ugt2b15, Uqcrc2, Uqcrh, Vkorc1, Vps51, Vtn, Ybx1, Zwint

Down-regulated or lower (282):
Abcc6, Dpys, Chmp5, Acad8, Tnfrsf9, Acly, Abcb11, Fetub, Rnls, Otc, Selenof, Rab11a, Dgat2, Cyp2a2, Glul, Acadl, Mat2b, Hacl1, Pon1, Kcna2, Tbca, Hspb3, Enpp2, Kmt2b, Alb,
Serpind1, Yrdc, Amfr, Sparc, Pdia3, H1f0, SULT1C1, Carhsp1, C2, Ccdc126, Clp1, Cxcl12, Mrps24, Gucy1b2, Pah, Psmb3, Avpr1a, Copz1, Grhpr, Gne, Cyp2c22, Selenop, Dnajc15, Rbp1, Cideb,
Rnf128, Dnajb9, Smad5, Lrp1, Ang, Rai14, Pigr, Cxxc5, Pitpnb, Plpp3, Pttg1ip, Erlin1, Ppp1r3c, Bri3, Hadh, Lmbrd1, Cdo1, Vps25, Prodh2, Bckdhb, Nit1, Anapc11, Hsd17b2, Snw1, Helz2,
Marchf6, Wfdc2, Cpb2, Rpl18, Serpini2, Bach1, Pgap6, Idi1, Rbm10, Slc25a30, Gk, Hsd3b7, Apcs, Ca3, Dio1, Txnip, Ddc, Peli1, Nit2, Mtarc2, Bzw1, Pkig, Tmem176a, Mtch2, Derl1,
Rnase4, S100b, Asic3, Psmg1, Ip6k1, Tmed7, Rarres2, Mpp1, Nrbp2, Spp2, Spcs3, Sar1b, Echs1, Slc37a4, Adtrp, C13h1orf115, Flna, Itih4, Pemt, Slc34a2, Cd302, Aldh3a2, Lman1, Srd5a1, Cyp2c11,
Adipor2, Vamp4, Nrep, Ghdc, Mrpl15, Map2k5, Cfi, Fcna, Plau, Apoa5, Gusb, Gspt1, Cyp3a18, Acadm, Tyrobp, Tln2, Mpc1, S100a16, Trnt1, Cdc50a, Mrpl28, Nt5e, Nnt, Acsl4, Use1,
Urah, Ammecr1l, Eif5, Baat, Cdc42, Arg1, Gnpnat1, Mcee, Ppa1, Tsen34, Serpina10, Atp6v0b, Fasn, Cp, Katnbl1, Secisbp2l, Pklr, Echdc2, Fam98a, Timm10, Zfp36l1, Puf60, Ubl3, Ndufb11, Ube2b,
Dram2, Serpina3m, Cpn1, Wbp1l, Lypla1, Itih3, Uso1, C1qa, Ttn, Tsc22d1, Abi1, Alcam, Ndufb5, Tst, Swi5, Stat2, Upb1, Ccl6, Nfe2l2, Yipf5, Zfand6, Stt3b, Tmem50a, Scp2, Atp6ap2,
Dnpep, Egfr, Dhrs1, Mgat4b, Ndufb8, Fbxo9, Pts, Jade1, Ostf1, F10, Polr2c, Pmpca, Ddx6, Isca2, Znrf1, Naxe, Nme3, Dus1l, Acp2, Gc, Ftcd, C18h18orf32, Babam2, Cpne3, Tmem134,
CES5, Dlc1, Atp5mc3, Ivd, C4bpb, Sc5d, Serp1, Gbe1, Acox2, Stat3, Lhpp, Ldha, Pccb, Dpyd, RGD1309362, Mat1a, Usp3, Abhd8, Stac3, Cisd1, Cul3, Msl2, Urod, Npc2, HSD3B,
Pnp, Yipf1, Sdhb, Srrm2, Cyp1a2, Gnmt, Itm2c, Snx5, Crem, St3gal6, Serpina3n, Serpina3c, Fabp7, Eef1b2, Eif2s1, Sert1, Pdia5, Cox7b, Prdx4, Rrp7a, C3, Slco2b1, Hao2, C1qc, Mogs,
Tmem256, Prkd3, C9, Osbpl9, Serping1, Nfatc4, Htra1
